# CPC018 HT29 6H-nnc 26-9100-10.0

Organism: Homo sapiens
Source: Enrichr library LINCS L1000 Chem Pert
Set type: genes differentially expressed after treatment with a drug or compound
Resource: https://clue.io/

Up-regulated or higher (15):
ABCC8 ACTL7A ADH5 C5 CACYBP ERG28 FTSJ1 HSPH1 ISL1 MVB12B NVL PHGDH PTK2B RRN3 SMC1A

Down-regulated or lower (5):
GFI1B, MCTP1, DKK3, MTCL1, PLCB3
